Gene set: BRD-K44167510
Species: Homo sapiens
Database: Harmonizome dataset LINCS L1000 CMAP Chemical Perturbation Consensus Signatures
Set type: small molecule perturbation
Association: gene-small molecule associations by differential expression of gene following small molecule perturbation
Measurement: gene expression by L1000 assay

Increased expression (236):
MSRA, ADGRA3, HAO2, LRRN2, CADPS2, ATP1B1, NPHS2, ANP32E, CDH3, SYPL1, EIPR1, SERPINB10, TCN1, PTGER3, IVNS1ABP, SAV1, RTL8A, SNX7, SLC13A3, KMO, ST3GAL6, SLC22A6, UMOD, ACSM3, ZNF286A,
RALYL, NPY1R, NCF2, POU4F1, RSU1, CALB2, QRSL1, UGP2, HIBCH, CEBPE, PLAU, P2RX1, FMO4, GABRP, GPHN, KCTD20, ALB, PTPRO, MRPS10, GLYAT, HTATSF1, ATF6, HS2ST1, ADRA1D, CASR,
RAC2, MMP8, POP4, ELANE, PRKACA, CRISP3, PGCKA1, KIF25, MPO, PTAFR, DHRS9, TSPYL5, GFRA4, UGT2B28, GUF1, LMO2, B4GALNT1, GPSM3, GLS2, AHCY, SLC25A24, CDK14, RTF2, NPR3, DPYS,
PLCG2, CYFIP1, UBE2I, SLC17A5, RALB, HIPK3, NT5DC3, SLC22A8, LNPEP, FUT3, GABBR1, SYNE3, SGK2, NCKAP1L, GGA2, FGB, RNASEL, DCAF7, KCNJ1, RCAN1, NUDT21, PKP2, FGL1, RNPEP, PADI2,
KYAT3, BPI, TMEM168, AGPAT5, SLC30A9, EPCAM, SLC27A6, PPID, PGLYRP1, ACTN2, BEX1, SLC25A40, PSTPIP2, CMPK1, BCL2, CYP4F3, EREG, ATP10D, SEPHS1, PLPP2, AQP2, NOTCH4, ZNF638, ME1, APOH,
MILR1, SLC5A2, CNMD, UBE2V2, ADRB3, SEPTIN11, DPY19L1P1, AK4, RMND1, FXYD5, BSPRY, NME1, BBOX1, EFCAB14, LGMN, NUDT11, SCAMP2, RPE, AQP7, ALPL, IRAK3, PRTN3, CPN1, SLC22A13, TRO,
FLI1, SSR3, STYK1, ZNF215, GAGE1, ZNF204P, SLCO4A1, NDUFV2, SLC12A1, CYB5B, FH, ARTN, PCMT1, CALR, RTL8C, LTF, CIITA, PRDM13, UBA5, SLC66A1, ACTR2, TMOD3, MDM2, PLPBP, ADORA2B,
NXF3, PLSCR4, DARS1, ATAT1, FGF9, ARPC5, KRT81, KNG1, WDR91, UTP11, GH2, TUFM, B4GALT6, HSPA4L, ELP3, HIPK2, LILRA2, SHTN1, AMPD3, PTPN18, EIF4EBP1, TYW2, PPA2, POLE3, CERS6,
TCL1B, BECN1, VPREB3, PSMB2, ERCC1, PTH1R, OPN3, AOX1, MFF, DUSP11, NR0B1, LCMT1, ENPEP, RPRD1A, ORAI3, NTSR1, HP, AFM, CEACAM1, ACO1, PIK3R5, MRPL2, ATP5PO, SERPINA5, HPGD,
KIR2DS4, POLR1C, NEMF, OPRD1, ENOSF1, CEACAM21, MCFD2, LSP1, KCNF1, LRRC59, MAGEH1

Decreased expression (260):
CD3D, CD3G, TRAT1, VAMP5, NACAD, ZNF571, MAL, GLP2R, SH2D1A, GLT8D2, RPA4, CNGA3, CD2, SPOCK2, CEP72, PPP2R2B, CD247, MN1, FYCO1, NDRG1, PAGE1, CD1B, TMPRSS2, ZNF556, CPLANE1,
SLC44A4, ICOS, CD1E, LAG3, FAM110B, ZNF34, DNAH17, SPHK1, GAREM1, GZMM, CLCA2, PRMT7, CD6, ADAM12, PART1, ATP2A2, VSTM4, CYP7A1, DIXDC1, HMGXB4, LGI1, H2AC6, CBLB, OSR2, RPH3A,
DCAF1, LUZP1, ZBTB10, NKAPD1, TNFRSF25, PRKCA, CRY2, NEU2, SAYSD1, SMPD3, ACSBG1, THSD4, SAP30L, NLGN4Y, KLHL18, STEAP4, DSC2, SUSD6, ZNF468, TBX3, CSPG4, RLN2, ACSM1, LCK, MAB21L1,
DNMT3B, TDRD1, CHGB, TRIM62, NKX2-1, ZEB1, LIM2, NID1, CXCL9, CCL11, KIF16B, QRICH1, AKR7A2, OPN1SW, GPR25, IL1RN, NT5M, COL5A1, GLI2, SPOCK1, TNFAIP3, NPTX2, AFG2B, TTTY15, LY6G5C,
SRPK2, MARCKSL1, IL15, TIMM22, PBX3, VWF, PEX5, TLX3, PCBP3, FKBP1B, CCDC88C, CANT1, SPICE1, C1S, NDUFAF5, NFRKB, LPP, SLC1A2, CCSER2, ZNF350, MYO1A, PDGFA, NR2C1, GYPE, MAN2A1,
PGAP2, KLK2, C1QTNF3, DVL2, WASL, CDC42EP4, KLK3, CD3E, IP6K2, RPL15, COL16A1, TBX21, H1-6, TMEM41B, RAI2, GNLY, ULK4, FARP2, FOXO3, UBAP1, BCOR, TTBK2, TAS2R9, RALA, EPS15L1,
SRPX2, OR2B2, PSPC1, C1R, ZNF10, ATP9A, STXBP2, BRD3, BEAN1, ADAMTS1, EDIL3, CRYBG3, MMP2, SMAD9, C2CD2, ATG101, HOXB13, ESRP2, MAP3K13, SMIM7, USP47, ZNF813, ITK, MINDY2, MAP3K20,
SYNC, TMEM115, ZBTB43, SORL1, KLHL26, PLEKHA5, XCL1, TRAFD1, KLHDC8A, EPB42, FBN1, ZNF536, USP19, SEC14L5, GNRH1, PLAG1, PIK3C2A, IRF1, DZANK1, TAX1BP1, AGMAT, BLTP3B, GRIK1, SETMAR, SIK3,
ARHGAP6, NALF1, SPON2, ZNF639, FBXL7, SAP30L-AS1, MCAM, MED13, FGF18, ODAM, SCO2, PDE12, OR2J3, NINJ2, HUS1, LPCAT1, WFDC1, ABHD2, CADM1, GUCA1A, CHST7, ELAPOR1, PLAAT2, VASH2, PLXND1,
ZNF250, ASTN2, TP53AIP1, ACTR5, PDZRN4, ZNF14, POMT1, ZNF304, RALGAPB, PRMT8, PIK3CA, CREB5, TACR3, MAGEC3, HTR1F, PPP1R14D, MTOR, GABRG3, AQP3, TACC2, SSUH2, MEOX2, LINC01587, IL4, SPOUT1,
FBXO7, HERC3, MYLK3, SC5D, ATP8A2, NUSAP1, CNNM3, LRRFIP2, MTTP, LAMP5
